Set: BRD-K42191735_buparlisib_HS578T_3_h_1.11_um
Species: Homo sapiens
Database: Harmonizome dataset LINCS L1000 CMAP Signatures of Differentially Expressed Genes for Small Molecules
Set type: small molecule perturbation
Association: gene-small molecule associations by differential expression of gene following small molecule perturbation
Measurement: gene expression by L1000 assay

Increased expression (47):
KCTD12, DPP8, ISG15, HNMT, FOXN3, CD40, IFI6, MYBPC1, ADAMTS5, ABHD4, IFI44, TRIB2, CEMIP, CCNG2, IGF2BP3, COL11A1, RBM47, WT1, HOMER2, COL1A1, LYPD1, MSLN, KDM3A, DAPK1, IFI44L,
IFIT1, SOX4, IGKV4-1, HOXA5, LAMP2, CDH11, MEF2C, HERPUD1, MX1, 1060P11.3, YBX3, EMX2, SLC7A11, TNFRSF10B, SIDT2, AMDHD2, XIST, NOTCH2NLA, GRAMD2B, DCLK1, EPHA3, ETV1

Decreased expression (49):
ADH1B, ADM, AKAP12, ALDH1A1, BEX1, CACNA2D2, CCND1, CD24, DDIT4, DDX3Y, DKC1, F3, G0S2, GRPEL1, H4C3, HMGCS2, ID1, IL1R2, KRT18, L1CAM, LYZ, MT1E, MT1F, MT1G, MT1H,
MT1HL1, MT1M, MT1X, OLFM1, PFKFB3, PHLDA1, PTPRC, RELN, RGS1, RRS1, S100A11, SERPINA1, SERPINB1, SERPINB2, SLC26A2, SLC7A5, SNAP25, SPP1, STMN2, SYBU, TCFL5, TUBB2A, TUBB6, TYROBP
